# CRCGN010_HEPG2_24H:M14

Organism: Homo sapiens
Source: Harmonizome dataset Carcinogenome Chemical Perturbation Carcinogenicity Signatures
Set type: small molecule perturbation
Association: gene-small molecule perturbation associations by differential expression of gene following small molecule perturbation
Measurement: gene expression by L1000 assay

isoniazid 20.1 um perturbation at 24 h in HEPG2 (Carcinogenome)

Increased expression (25):
- ATP11B (ATPase phospholipid transporting 11B (putative))
- MAP7 (microtubule associated protein 7)
- LOC122526780 (uncharacterized LOC122526780)
- TREM1 (triggering receptor expressed on myeloid cells 1)
- NUP133 (nucleoporin 133)
- LCN2 (lipocalin 2)
- MOK (MOK protein kinase)
- SIRT3 (sirtuin 3)
- CSK (C-terminal Src kinase)
- CXCL2 (C-X-C motif chemokine ligand 2)
- CRTAP (cartilage associated protein)
- HOXA10 (homeobox A10)
- EVL (Enah/Vasp-like)
- HERC6 (HECT and RLD domain containing E3 ubiquitin protein ligase family member 6)
- NOSIP (nitric oxide synthase interacting protein)
- PNKP (polynucleotide kinase 3'-phosphatase)
- KDM5A (lysine demethylase 5A)
- HOXA10-HOXA9 (HOXA10-HOXA9 readthrough)
- TSEN34 (tRNA splicing endonuclease subunit 34)
- HLA-DMA (major histocompatibility complex, class II, DM alpha)
- RXYLT1 (ribitol xylosyltransferase 1)
- SSBP2 (single stranded DNA binding protein 2)
- CHEK2 (checkpoint kinase 2)
- MKNK1 (MAPK interacting serine/threonine kinase 1)
- NOTCH1 (notch receptor 1)

Decreased expression (21):
ZMIZ1, OXA1L, TRIB3, TLR4, UBE3C, ITGAE, GADD45A, CD320, XPNPEP1, DNAJA3, CAB39, TM9SF3, CDC20, YME1L1, PPP2R5E, ANKRD10, DCK, DHRS7, ST6GALNAC2, GNAS, SNX11
